# CCAR2 KD human GSE54707 sample 1072

Organism: Homo sapiens
Source: Enrichr library Gene Perturbations from GEO
Set type: genes differentially expressed after knockdown, knockout, mutation or overexpression of the named gene
Resource: http://www.ncbi.nlm.nih.gov/geo/

Up-regulated or higher (178):
ACSS3, ACY1, ADAMTS6, AHNAK2, AMN1, ANGPTL4, ANKRD1, ANKRD6, AOX1, APBA2, ARHGAP19, ARRDC4, ATP6V0A1, CD22, CERS6, CNTNAP1, CORO2B, CPA4, CPM, CREB3L3, CROT, CSPG4, CYP1A1, CYSTM1, DIAPH2,
DICER1, DMBT1, DUSP1, DYSF, EBI3, EPG5, EXPH5, FAM171A2, FAM234B, FBXO32, FGF1, FGF5, FHL2, FLNC, FNIP2, FSTL3, GADD45A, GDF15, GDPD5, GJB3, GM2A, GNAI1, GPNMB, GPR137C, GPR155,
GPR63, HOMER2, HSPB8, HTATIP2, IL1A, IL1RAPL1, IL24, IL7R, INSIG1, ITGB3, JMY, KCNAB2, KDR, KLF11, KLHL24, KPNA5, KRTAP2-3, LGALSL, LIMK1, LINC00173, LUM, LY96, MAOA, MARCHF4, MCAM,
MGC72080, MIR222, MIR29A, MOSPD1, MT1X, MUSK, MYRF, NEURL1, NLK, NMT2, NOAZFP, NUDT12, NXPE3, OPN1MW, OXTR, PDE9A, PDK4, PFN2, PGM5P2, PHTF2, PITPNC1, PLA2G7, PLIN2, PMAIP1, POLR3G,
PPARGC1A, PPM1K, PPP1R15A, PROCR, PROS1, PSG1, PSG11, PSG3, PSG4, PSG5, PSG7, PSG8, PSG9, PTBP2, PTGS1, PTK7, PTPN13, PTPRB, RAB29, RASSF2, RBM24, RDH10, RGS4, RNF125, RNU1-28P,
RNU2-1, RNU4-1, RNU4-2, RNU4ATAC, RNU5B-1, RNU5E-1, RNU5F-1, RRAGD, SCARNA1, SCARNA10, SCARNA23, SCML1, SCN5A, SEMA7A, SEPTIN3, SERPINE1, SHOC1, SLC2A14, SLC2A3, SLC66A1LP, SMYD3, SNAP91, SNORA20, SNORA21, SNORA22,
SNORA23, SNORA3A, SNORA49, SNORA56, SNORA5A, SNORA68, SNORD115-32, SNORD82, SP140, SRPX2, STOM, TAF4B, TLCD4, TM4SF19, TMEM144, TMEM38B, TMEM40, TRPC1, TSACC, TSPAN5, TUBG2, VTRNA1-1, WDR12, ZFP69B, ZNF438,
ZNF578, ZNF847P, ZP3

Down-regulated or lower (422):
ABHD14A ABHD17C ACO2 ACTBL2 ADAM28 ADAMTS9 ADIRF AFAP1L2 AGR2 AIM2 AKR1C1 AKR1C2 AKR1C3 ANGPT1 ANOS1 ANP32B APEX2 APLF APOOL AQP5 ARHGAP1 ARHGAP5-AS1 ARL8B ARNT2 ATAD2
ATP8A1 AURKA AVEN B4GALT5 BACE1 BAG1 BAMBI BDH2 BDKRB1 BHLHE40 BIN3-IT1 BIRC3 BMP4 BZW1 C3 C4BPB CA12 CABLES1 CABLES2 CACNA2D1 CADPS2 CAMK2D CASZ1 CAVIN2 CAVIN3
CCAR2 CCDC68 CCL2 CD24 CDC42EP1 CDCA5 CDH11 CDK16 CDK6 CDON CELF2 CEMIP CFH CFP CHI3L2 CLDN1 CLDN7 CLIC4 CLSPN CLU CMKLR1 CMTM4 CMTM7 CNGA1 CNNM4
COX15 CPNE2 CPS1 CREG1 CRISPLD2 CRTAM CSF1 CSGALNACT1 CST1 CST2 CST4 CTDSPL CTH CTNS CTSS CXCL1 CXCL10 CXCL11 CXCL8 CXCR4 CXXC5 CYB5R2 DAB2IP DCTD DENND11
DEPDC1B DHRS3 DLEU2 DOLPP1 DPYSL2 DSEL E2F3 E2F7 ECHDC2 EFCAB14 EGLN3 EHD1 ELMO2 ELMOD2 ELOVL7 EMB EPHA4 FAM20C FAM217B FFAR4 FICD FLRT2 FN1 FOXA2 FOXQ1
FPR1 FRMD3 FST FZD1 FZD7 GALNT1 GALNT12 GALNT3 GALNT7 GASK1B GATA3 GBP4 GCNT1 GGT5 GINS3 GIPC1 GLI2 GLTP GPR157 GPR160 GPR68 GPRC5B GPX3 GRIK2 GSTM4
GTF2A2 GYPB GYS1 H2AC12 H2AC14 H2AC15 H2AC17 H2AC21 H2AC4 H2BC12 H2BC17 H2BC5 H3C10 H4C15 H6PD HERC3 HFE HIPK1 HMMR HTR1D ICOSLG ID1 ID2 ID3 IDO1
IFITM10 IFT56 IFT70B IFTAP IGFBP1 IGFBP3 IKBKE IL18 IL1R1 INSR INTS14 IQGAP3 IRF1 IRX3 ISM1 ITGA2 JPT2 KANSL1L KCTD12 KIAA1217 KIF18B KITLG KLHDC8B KLHL20 KLRC4
KLRK1 KREMEN1 KYNU LAMC2 LAPTM5 LBH LCMT2 LCN2 LGALS12 LGR4 LINC01128 LIPG LITAF LIX1L LOC100129033 LOC100131796 LOX LPAL2 LPCAT2 LYZ MAL2 MAMLD1 MAOB MARCHF8 MED28
MEF2C MGAT4A MIEF1 MINDY2 MIR147B MIR224 MMP1 MR1 MSMO1 MST1R MTFR2 MTRR MUC1 NABP2 NCAPH NCOA5 NDST3 NFATC2 NFIA NFKBIA NGFR NIPAL1 NLGN1 NMBR NMI
NOL9 NPY4R NRG1 NRP2 NUP43 OR51E2 OSR1 P2RY2 PBX1 PDE4B PDE7B PECAM1 PELI1 PEX19 PGBD3 PI16 PIGS PIK3C2B PKD1L1-AS1 PLA2G10 PLAAT4 PLAAT5 PLEKHA1 PLEKHA3 PLEKHS1
PLLP PLOD1 PLPP1 PLPP3 PLSCR1 PLXNA1 PLXNB2 PPFIBP2 PPP2R5B PRICKLE1 PRKAA2 PRLR PSRC1 PTGES PTP4A1 PTPRU RAB11FIP5 RAB27B RAB2B RAD9A RANBP3L RARG RARRES1 RARRES2 RASA2
RASSF5 REEP4 REEP5 RETREG3 RHOJ RNASE1 RNF111 RNF122 RNF144A RNF182 RPS6KA2 RPSA2 RTL3 RUSC1 S100A2 S100A4 SACK1D SATB1 SCNN1A SDC3 SELPLG SEMA3C SEMA4C SEMA5A SERPINA3
SERPINB9 SERTAD3 SH3TC2 SHARPIN SHROOM3 SKP2 SLC14A1 SLC1A3 SLC20A1 SLC22A23 SLC35G1 SLC38A4 SLC40A1 SLC43A2 SLC44A5 SLC5A3 SLC61A1 SLC6A14 SLC6A9 SLC7A11 SLCO3A1 SLIT2 SMARCD1 SMARCE1 SNAP29
SNORD14C SNORD14E SNORD75 SNTB2 SPATA9 SPDEF SPINK4 SPRY4 SREBF2 SREK1IP1 SSH1 SSU72 ST3GAL1 ST6GAL1 ST8SIA6 STAC STK40 SUSD1 SUSD6 SYPL1 SYT15 TAX1BP3 TCN1 TCP11L1 TENT5A
TENT5C TFAP2C TGFBR2 TGFBR3 TGM2 TIMP3 TIMP4 TLCD3A TLR3 TLR4 TLR5 TMEM138 TMEM163 TMEM171 TMEM184B TMEM184C TMEM201 TMEM63A TMEM71 TMPRSS2 TNFRSF11B TNFSF10 TNIP3 TNS3 TNS4
TP53INP1 TPD52L2 TRERF1 TRIB2 TRIM29 TRIM8 TRUB1 TSPAN8 TTLL12 VANGL1 VCAM1 VCL VPS25 WARS1 XKR8 XXYLT1 ZBTB7C ZC3H6 ZC3HAV1L ZCRB1 ZMIZ1 ZNF641

Study: GSE54707
